Organism: Homo sapiens
Source: Enrichr library LINCS L1000 Chem Pert Consensus Sigs
Set type: genes differentially expressed after treatment with a drug or compound
Resource: https://maayanlab.cloud/sigcom-lincs/#/Download

Up-regulated or higher (235):
ACKR3, ACLY, ACTC1, ADM, AIMP2, AK4, ALCAM, ALG5, AMIGO2, AP2B1, APOLD1, AQP3, ARHGEF2, ARMCX3, ASNS, ASS1, ATF3, ATF4, ATF6, ATP2B1, AUTS2, BANK1, BHLHE40, CA2, CAPG,
CBS, CCNB1IP1, CD34, CD44, CD69, CDH11, CEBPG, CFLAR, CHAC1, CHMP6, CISH, CLDN7, COL6A3, COMMD10, COMP, COXFA4L2, CPNE1, CRIP1, CSTA, CTH, CXCL14, CYB5R2, CYTIP, DDIT3, DDIT4,
DDR2, DDX21, DLC1, DNAJB9, DOK5, DUSP5, EGLN3, EGR1, EIF2S2, EIF2S3, EIF4EBP1, EIF5A, ENO1, ENPP2, EPCAM, ERBIN, EREG, ETS1, ETS2, EVI2A, EZR, F3, FBN2, FGF2, FOXF1,
FSTL1, G0S2, GBP1, GDF15, GFPT1, GJA1, GMDS, GOT1, GPRC5A, GRAMD2B, GREM1, GSTO1, GTPBP2, GULP1, HAT1, HERPUD1, HILPDA, HK2, HPRT1, HSPA13, HSPA9, IDH2, IFITM1, IFITM3, IFRD1,
INHBB, ISG20, JCHAIN, KCNE4, KIF2A, KLF6, KLF9, KRT19, KRT8, LAMP5, LARP6, LITAF, LOX, LOXL2, LYPLA1, LYZ, MAFF, MAFG, MAN2A1, MAP2K1, MAPKAPK5, MBP, MCTS1, MECOM, MGLL,
MOCOS, MRPL15, MRPL58, MRPS30, MTHFD2, MYC, NEBL, NFE2L2, NFIL3, NFKBIA, NNMT, NTRK2, NUPR1, NXT1, PCK2, PCNA, PDCD10, PDE1A, PDGFRA, PELO, PENK, PFKFB3, PFKP, PGAM1, PGK1,
PHACTR2, PHGDH, PHLDA1, PITX1, PLAAT3, PLAGL1, PLCB1, PLIN2, PLK2, PLPP3, PLSCR1, PMAIP1, PNO1, POU2AF1, PPARG, PPFIBP2, PPP1R15A, PPP1R3C, PSAT1, PSPH, PXDC1, PXDN, PYCR1, RAN, RGS1,
RGS13, RGS16, RGS4, RHOH, RNF24, RSL24D1, S100A2, S100P, SAMSN1, SAP30, SDC2, SHMT2, SIAH2, SLC1A4, SLC1A5, SLC2A1, SLC2A3, SLC38A1, SLC3A2, SLC7A1, SLC7A11, SLC7A5, SLCO4A1, SLN, SNRPB,
SOX9, SPATS2L, SRGN, STC2, STK39, TCEA1, TFF3, TFRC, TGIF1, THBD, THBS1, TIMM9, TMEM267, TMEM47, TNC, TNIP1, TPBG, TRIB3, TSC22D3, TXNDC9, UBE2E1, UFM1, UGT2B28, UPP1, VCAM1,
VEGFA, VLDLR, VOPP1, WDR41, XBP1, XPOT, ZBTB35, ZFAND1, ZFP36L1, ZNF91

Down-regulated or lower (244):
AAMDC, ABHD2, ACAD8, ACSL3, ADAM22, ADD3, ADGRA3, AKR1C1, AKR1C2, AKT1, ALB, ALDH1A1, ALG8, ALOX5, AMACR, ANKRD10, APLP2, APOD, APPBP2, ASPM, AZU1, BAG3, BPHL, BSCL2, BTG2,
C1RL, C4BPA, CALCOCO1, CAPN3, CASP10, CAV1, CAV2, CD302, CD46, CD9, CEMIP2, CENPF, CEP68, CES1, CHI3L1, CKAP2, CLC, COL4A5, COL7A1, COL9A2, COX16, CP, CRYBG1, CSF3R, CX3CR1,
DAPK1, DCAF6, DEGS1, DGCR2, DGKZ, DHRS2, DIRAS3, DLX2, DNAJB1, DOCK4, DPYD, EFNA1, EPHX1, EPN2, FAM111A, FAM117A, FAM193A, FAM8A1, FASTKD5, FAT2, FBXO28, FBXW2, FCGRT, FGFR3, FMO5,
FN1, FRAT2, GALNT2, GAS1, GATA2, GLCE, GNAL, GPATCH8, GRN, GSTA4, HMG20B, HMOX1, HOMER3, HSD17B11, HSD17B6, HSPA1A, HSPA6, HSPA8, ICMT, IGFBP2, IP6K2, IPO13, IRS2, ISCA1, KCTD12,
KIF14, KLHDC10, KLK11, KLK2, KLK3, LIG1, LTA4H, LTBP2, LUC7L3, MACF1, MAFB, MAGEA4, MAGED1, MAOA, MAOB, MAP3K11, MAPKBP1, MCOLN1, MERTK, MICAL1, MICALL2, MKNK1, MLF2, MMP7, MPHOSPH9,
MS4A6A, MSL1, MSLN, MTUS1, MYB, MYCL, NACC2, NAGK, NBPF10, NDP, NDRG2, NDUFA8, NME4, NOTCH2, NOVA1, NRCAM, NSG1, NUSAP1, NXF1, OAZ2, OPN3, PAK1, PAPOLA, PBX3, PCGF3,
PCMTD2, PCSK1N, PDZK1IP1, PIGG, PILRB, PLA2G15, PLCB3, PNISR, POLR2L, PON2, POP5, PRAME, PRG2, PRKAR2B, PRKCA, PRP4K, PRTN3, PSMD3, QPCT, RAB5B, RADX, RASA4, RBM8A, RERE, RHOC,
RNASE1, RNASE2, RNF128, RNF144A, RPS6KC1, RRM2, RSRP1, RTN3, S100A8, SCGB1A1, SDC3, SEMA3C, SERPINA3, SESN1, SFTPA2, SFTPB, SLC15A2, SLC26A2, SLC35E2B, SLC46A3, SLC6A15, SLC75A1, SNCA, SNRNP70, SNX1,
SORBS1, SORBS2, SPATA20, SPG7, SRPX, SRRM1, SRRT, SRSF6, STEAP1, STUB1, SULT1A1, SVIL, TACC3, TARBP1, TARDBP, TBC1D4, TBX3, TCN1, TCTA, TDO2, TENT5A, TGFBR3, TKTL1, TMEM164, TMEM255A,
TNFAIP2, TRAPPC3, TSPO, TUBA1A, TUBB2A, TUBB3, TUBB4B, TUG1, TYK2, UBE2S, UCHL1, UGDH, UQCR10, VAMP1, WDR26, WDTC1, WT1, YPEL5, ZSWIM8

Gene list: Gossypol
